Gene list: SLC25A13
Organism: Homo sapiens
Source: Harmonizome dataset LINCS L1000 CMAP CRISPR Knockout Consensus Signatures
Set type: gene perturbation
Association: gene-gene associations by differential expression of gene A following perturbation of gene B
Measurement: gene expression by L1000 assay
solute carrier family 25 (aspartate/glutamate carrier), member 13. This gene is a member of the mitochondrial carrier family. The encoded protein contains four EF-hand Ca(2+) binding motifs in the N-terminal domain, and localizes to mitochondria. The protein catalyzes the exchange of aspartate for glutamate and a proton across the inner mitochondrial membrane, and is stimulated by calcium on the external side of the inner mitochondrial membrane. Mutations in this gene result in citrullinemia, type II. Multiple transcript variants encoding different isoforms have been found for this gene. [provided by RefSeq, May 2009] (NCBI Entrez Gene Database, 10165)
Link: https://ncbi.nlm.nih.gov/gene/10165

Increased expression (249):
HOPX, CXCL9, CXCL13, ID1, RPS4Y1, CCL19, NRGN, MOXD1, JCHAIN, HMGB3, REEP1, PCP4, RAPSN, ZNF185, LPAR1, MXRA7, SFTPB, CCL21, LTF, COL6A1, MAOA, PTGER3, GZMK, GAS1, TSPAN13,
ADGRG2, PBX1, GPX1, C1QA, NPY, RAMP1, PLK1, PRKACB, THY1, TPSAB1, CHRDL1, SPINT2, PDE2A, PENK, ARHGEF10, TMSB15A, EAF2, RRAS, SLIT2, MZB1, LDB2, SFTPA2, PDE10A, FAM162A, SSR4,
FBLN1, LUM, SPARCL1, FKBP11, CD52, NNMT, NDN, SFTPD, TIMP3, PRKCB, MAGED1, TNS1, ADIRF, TESC, CCL18, GPSM2, MALL, CD8A, FABP4, UBE2L6, SERPINB6, APOBEC3G, ANO3, MMD, SMYD3,
SELENOP, PLPP3, GZMA, GREM1, ANPEP, HPGD, TMEM158, MEOX2, CAV1, CTSK, MN1, TAX1BP3, ST6GAL1, MRTFB, SFTPC, LCP1, PLCG2, PMP22, GZMH, AGPAT2, CCL13, P2RY14, GNG10, SERPINF1, HMGB1,
CPA3, ECHDC3, NETO2, MEOX1, KIF20A, COL6A2, SCUBE2, HMGN4, CLIC2, CLU, THAP12, DPT, CYP4B1, CD320, VRK1, NKX3-1, ALOX15B, TGM2, FXYD2, RBM47, RGCC, CYP26B1, FSTL1, GSTA4, GUK1,
SPINK2, ELK3, ZFP36L1, CAMK1, ADAMDEC1, BCL11B, NCAPD3, BANK1, SOX11, CRLF1, PRRX1, LMNB2, BRD3, DOCK1, CD69, ARHGAP29, RMI1, WDR7, RPS5, PSRC1, EEF1B2, GZMB, CLDN5, CMAHP, NKG7,
MFAP4, C1QB, EXOSC7, SMURF2, C1orf54, IL18, ENPP2, UFL1, IDH1, RNF141, CDC20, RPL10A, CYB5A, SLC15A2, PDE4A, ICAM2, HMGB2, PKP1, NSL1, FCGRT, CD9, CHN1, ABHD10, PRDX4, GRB14,
DSP, IL21R, KRT19, NR1H3, STAB1, CLEC3B, TPGS2, PRSS3, CIT, PRKAR2B, MTMR4, RBX1, ALG5, HACD3, DPYSL2, RARRES2, CDKN3, MARCHF2, PAN2, AMZ2, TNFAIP8, ABCC4, EGFL7, DKK2, LIMCH1,
BOLA1, IDI1, CILP, TMEM14B, CAPG, CYBRD1, UNC50, RPL5, NUSAP1, ADGRF5, MACROH2A2, KCTD12, ARB2A, HADHA, CXCL10, POU2AF1, RPL10, MEG3, ANOS1, IRF8, PLA2G2D, E2F2, ARL6IP1, NIPSNAP2, A2M,
LSM2, THYN1, NCK1, ASF1A, PLPPR4, ADRA2A, ADH1B, IDO1, NELL1, PRPS2, ATRAID, RAB13, YWHAE, COL4A3, CXCL11, CTSB, MSLN, GEMIN2, DAPK1, HMGA1, ITPRID2, G3BP1, EFEMP2, JPT1

Decreased expression (250):
SLC25A13, PEG10, DLX5, CFI, NRCAM, DYNC1I1, CXCL8, PROM1, PHLDA2, ARG1, SCGB2A1, CUX1, IFRD1, VLDLR, S100A10, S100A11, COL18A1, CADM1, LCN2, LGR5, TCN1, ASNS, CEACAM1, MSX1, MX1,
HSPA1A, NAMPT, CXCL5, KAZN, ZBTB10, TFPI2, DHRS2, PHLDA1, UCP2, SERPINA5, PI3, ABLIM1, PPM1H, S100A9, GALNT7, NAV2, ACKR3, LEF1, AOC1, HSPA2, KANK1, DMD, PLAT, CA2, BCAT1,
STC1, SALL1, TENT5A, CXCL1, AKR1B10, SEM1, GREB1, PRAME, AMMECR1, ZKSCAN1, ADGRL2, PDGFD, GUCY2C, CHD7, TNFSF10, CTH, ABCG2, BTG1, SLC19A2, TRIM22, SLC39A14, AQP3, F5, SGCE, RCAN1,
PIEZO2, CASD1, SDC2, F2RL1, TUBB6, ABCA8, ABCA1, SLC2A3, OAT, TUBB2A, KLK6, G0S2, PNMA8A, YWHAB, AK4, GATAD1, ST3GAL6, TPK1, SLC47A1, DIO1, MPDZ, WASL, TUFT1, S100A12, RBMS1,
ZMAT3, UGT2B4, SORL1, FOXL2, PON2, PKP2, CYP1A1, IKBKE, STX3, IFIT1, CDH2, CLTB, IL1R1, NCALD, SERINC5, ADAM10, SMURF1, SDHAF3, S100A7, CRISP3, S100A8, FNDC3B, HSPB8, IFI44L, STK38L,
GAB2, CDKN1A, MVP, MAP1LC3B, IL6R, PIPOX, ARPC1B, IFI27, RAB11FIP1, SLC2A10, TCTA, PIR, CHST15, EYA2, TRIM24, RRAGD, BUD31, LEFTY1, ZNF394, PITX3, IFITM1, REPIN1, COL1A2, INSM1, PLOD2,
DNAJC6, LSM8, DLK1, OSBPL9, RHOBTB3, FZD5, CHGB, GATA6, ARID4A, KLF6, STXBP6, ENC1, COLEC11, SLC7A1, GATA4, CYP51A1, MMP8, TIGAR, WFDC1, TP53BP1, BCL2A1, SLC35D2, DLX2, SPAG1, ARL4A,
NSG1, SCG5, FABP1, CAPN3, INHBE, SLC34A1, SHTN1, GPR37, MCCC2, QPRT, TRIP6, PMPCB, IER5, LEPROT, EEIG1, MAMLD1, NID1, TUBB2B, NUP205, PAH, PLIN2, RPS6KA3, MET, ACSM3, TRIM36,
HLA-DQA1, SERPINA1, IL1A, TPD52, ELOVL2, SLC2A2, TPP1, ZMYND8, RRAD, ADM, TKTL1, GSTK1, ZIC1, SATB2, GARS1, LRP4, GALNT2, APOA1, XIC, MCAM, GDF15, SLC6A14, COL4A5, CYP2E1, MDH2,
RELB, PTPRZ1, SELL, FOXO1, MAGEA4, ACTA2, VNN1, ADH6, CXCR4, PUS7, KLF2, POU4F1, MAP1A, MTMR2, SLC12A2, CXCL6, EHD1, IFI6, TIAM1, TRAF3IP2, EFHD1, NEU1, TACSTD2, SLC12A8, SERPINA3
